Organism: Homo sapiens
Source: Harmonizome dataset Carcinogenome Chemical Perturbation Carcinogenicity Signatures
Set type: small molecule perturbation
Association: gene-small molecule perturbation associations by differential expression of gene following small molecule perturbation
Measurement: gene expression by L1000 assay

Increased expression (198):
HMOX1 ABHD4 CTSL SNX11 NUCB2 CEMIP2 TXNRD1 MAPK13 GCLM SQSTM1 NUDT9 VAT1 FHL2 TRIB1 FAH REXO2 ABCB6 DRAP1 IER3 NQO1 KEAP1 SERPINE1 PSMD13 NANOS3 FOSL1
SQOR ABCC5 TALDO1 BLCAP TRIB3 AMPD2 IL4R ALDH3A1 DNTTIP2 RPAP3 DYNC1LI1 YIPF1 KDM3A COQ10B ALAS1 CDPF1 LRP10 GNAI1 GRB10 ZFP36 RCN1 TUBB6 UNKL SLC7A11 ABCC4
PIR PRDX1 CEBPZ TSLIG3A TTC4 TMED3 UBAP1 PUS7L BATF RALB PELO ZDHHC18 TERF2IP HEBP1 MTCL1 PCDHB16 NDUFAF1 SLC35F2 PSMD14 SUMF2 BYSL BAG2 NSF ADM TRIM16
JUN TMEM127 UGDH DHRS7 DUSP6 ATP6V0E1 UTP11 NUP58 PROCR EGR1 WDR3 TNFRSF1A KLC3 HSPB8 STX1A RPN1 EIF6 TRIP4 TAX1BP1 TNFRSF21 AKR1B1 SLC67A1 RAB5IF OSGIN1 INPP1
FECH SLC3A2 RHOF PPARG CRYBG3 MCFD2 PFN2 TOMM34 PSMD2 TSKU HSPA1B RLF YARS1 PARL ETFB ZNF593 FASTKD5 CDA GTF3C1 ABCC1 RAP1GAP ALG3 EHD4 SEC61G CBX1
LOX EMC7 KIAA0319L CHIC2 CHUK BNIP1 RPP40 SERPINB8 NAV3 GALNT10 AKR1C3 CYP1A1 DAD1 MED8 IGFBP4 MOK POLD4 EMC3 CYB5R1 BATF3 NSFL1C ELOVL1 ALG11 GBE1 EIF2B5
POPDC3 EPHX1 ABCC2 SPRR2B EBI3 LHFPL2 IPPK SLC38A6 NRDC EBNA1BP2 GCNT3 REEP5 BECN1 LSG1 CDK5RAP2 MBD1 MFSD1 GLRX AARSD1 RIOX2 AATF SLC25A32 F2RL1 ADAM9 NFE2L1
RAB9A SNAPC1 TIPARP PIP5K1C SEC22A FOSB BNIP3 SLC20A2 SLC36A1 SCPEP1 CYP4F11 MYC THUMPD2 UPP1 BLVRB SLC2A1 PRDM4 SUCO SDF2 STC2 PPCDC MAP7D1 PCDHGA5

Decreased expression (419):
CXADR APOH C5 STMN1 KIF20A TF IL17RB CDK1 APOA2 KIF15 EIF5 NUSAP1 MCM7 FBF1 SERPINA4 BIRC5 ASF1B RNF130 TOP2A HMGB2 GINS1 CCNA2 KLHDC2 FOXM1 SERPINA7
PROM1 HMGA2 COG7 EZH2 HGFAC GDPD5 YME1L1 SRP9 HAT1 CCNB1 CPB2 NDC80 GNAS CCNB2 IFITM3 ASPM KIF4A SERPINF2 VAV3 FANCI NCAPD2 BUB1B PSRC1 KPNA2 ITIH3
TPX2 BIRC2 H2AZ2 AURKB CDCA8 PBLD KIFC1 TRMT5 SERPINA6 RBMX FDFT1 NEK2 HMGN2 MNS1 TRIP13 KIF11 SPARC ASGR1 MIS18A MXD3 EPB41L2 HADH DLGAP5 MATK PYGL
MCM4 CELSR2 LECT2 HMGCR PIMREG HMMR CENPE CARHSP1 PECR CDC20 SLC17A2 ITIH2 LUM QARS1 G6PC1 CHAF1A NCK1 FGA ADH6 PSME1 CALM1 CLMN RNF125 VRK1 PRODH2
PLP1 PCNA MCM3 ATAD2 CX3CL1 FGL1 SESN1 PCDHB12 NUDT1 SRSF4 FEN1 C3 FCHSD2 C8A TBC1D31 NCAPH LAX1 FABP1 PAPSS1 PCK1 CYP3A7-CYP3A51P CENPA NT5DC2 SGPP2 SLC7A2
HMGN1 DHFR MAP4K4 CALM2 PTTG1 TAF4B SKI FTCD PADI2 NXPE4 C8B ITGB8 SERPINA5 NUP85 NFKBIA NCAPG2 ALDH7A1 RACGAP1 NONO TK1 KIF22 ZMYM3 CDK19 GDI2 OIP5
UGT2B28 A2M CDC25C PLXND1 YPEL1 GATM AKR1D1 MAT2B KCTD11 UBE2C FUZ CNTRL PACS2 BRCA1 PAH PLK4 CDCA4 CFHR3 XRCC2 PRR11 PROS1 OSGEPL1 TARBP1 H1-10 AGGF1
DDX11 OTC TAF9B HSPD1 HMGCS1 CDC45 TRMT2B RFC3 LPAR6 RFC2 HPR CACNB2 MYBL2 RFC4 CCT8 AUNIP ZWILCH PGM1 MCM5 SHMT1 ERN2 CLSTN3 YBX2 AMBP PM20D1
P2RX7 CDCA3 CTNND2 CDK2 SLC2A2 EIF2S3 BCHE PTMA PROZ TACC3 RNF19A E2F1 ELAC1 AFM SENP7 C4BPA SLC10A1 PIGV KNG1 ONECUT1 PRC1 PCSK1 B4GALT6 ASGR2 MRNIP
KDM1A IGF2 CKS1B CHAF1B CEP57 DMAC2L GYS2 ZG16 ST8SIA1 TROAP CKAP5 H2AZ1 XRCC1 POLD1 PLG DSCC1 GINS2 DPF1 NIF3L1 GRIA2 DCAF16 PCNT RAD21 OLFM4 COL1A2
PPP2R3B KCNK10 CCT6B SPATA6 HMGB1 GTSE1 CYP2C8 SERPIND1 SNRPA HP1BP3 MMP7 ZWINT CP S100A1 RIPPLY3 RAB26 RAB4A CFAP298 ZNF33B SLC38A4 CLASP2 S100A4 CCHCR1 EPHX2 CLASRP
DUT PRKACB SEPHS1 IFITM1 B4GAT1 APOC3 SERPINA10 CAMTA1 PCP4 CYP3A43 ELSPBP1 CATSPERB ITM2C APOF DNAJC15 DEPDC1 ACSM3 PLN KNTC1 SERPINA1 B3GALT1 SNX10 IDH2 PLCXD1 POLR1F
USP2 SQLE FANCA RCAN3 NPY1R ANKRD26 FGB RPA3 CXCR6 EGFL8 MAP2K6 SLC37A4 MACROH2A2 IGFBP7 ALDH8A1 ZNF287 ZNF37A PON1 FXYD6-FXYD2 ADGRG6 UBA52 SLC22A7 DCK CCDC71 RPL3
NUP107 ZNF573 DIP2C MKI67 JAKMIP2 AGBL2 CLCA1 PLSCR4 GGH ERBB2 TM4SF5 CNPY3-GNMT DONSON SRD5A3 MGP SLC44A1 CCR5 ZKSCAN3 SLC6A1 UGT2B10 NTM NFYB RIDA DHRS1 ONECUT2
ZNF248 ABCG5 PRKCB CFHR5 ZNF22 CBFA2T2 LGR5 GGA3 PDXK TM7SF2 ZMYND10 GDF7 CYP46A1 MCM6 HELLS NPY5R CCNB1IP1 A1CF ZKSCAN1 MAPK8 ZBTB14 C1RL FBL SULT1E1 AGXT
NLRP4 PHF13 GFRA1 SLC25A3 IDI1 F9 ADH1A PDE4B IPO8 PHF10 GPR37 CYP3A5 HNRNPH1 PLEKHA2 GYG2 RASSF8 HAO2 NAGA GTF2I CYP2C19 CA8 FANCC ARHGEF6 ORAI2 NR3C2
SPC25 DRC3 PLXNB1 PDE3B LEFTY1 LOC124907012 PEDS1 PARD6A S100B CDT1 GCDH NBPF10 HMBOX1 TEDC2 HNRNPR HAMP HSPB1 SYNE2 SIDT1

Set: CRCGN015_HEPG2_48H:B16
beta-naphthoflavone 100.0 um perturbation at 48 h in HEPG2 (Carcinogenome)
